Organism: Homo sapiens
Source: Enrichr library RNA-Seq Disease Gene and Drug Signatures from GEO
Set type: genes differentially expressed between conditions of a GEO RNA-seq study
Resource: http://www.ncbi.nlm.nih.gov/geo/

Up-regulated or higher (497):
ABCE1, ABHD2, ACACA, ACLY, ACSL4, ACTB, ACTG1, ACTR2, ADAR, ADCY6, AHCTF1, AHCY, AHSA1, AIFM1, AK2, ALDH18A1, AMD1, ANAPC1, ANAPC5, ANKRD17, ANP32A, ANP32B, AP2B1, APEX1, ARF3,
ARHGAP6, ARHGEF6, ATAD2, ATIC, ATP1A1, ATP2A2, ATP2A3, ATP5F1B, ATP5MC3, ATP8B4, BAZ1A, BAZ1B, BCAT1, BCLAF1, BIRC6, BLTP2, BMP2K, BMS1, BTF3, BUB1, BZW1, C1QBP, CACYBP, CAD, CALM3,
CALR, CAND1, CANX, CAPRIN1, CBX3, CBX5, CCNB1, CCND3, CCT2, CCT3, CCT4, CCT5, CCT6A, CCT7, CCT8, CD164, CD24, CD34, CDK16, CDK4, CDK6, CDV3, CELF2, CENPF, CERS2,
CHCHD2, CHD4, CKAP5, CLEC11A, CLTC, CLUH, CNOT1, CORO1C, CSDE1, CSE1L, CSNK2A1, CYBB, CYCS, DDB1, DDX1, DDX17, DDX18, DDX21, DDX24, DDX39B, DDX3X, DDX46, DDX5, DDX6, DHCR24,
DHX15, DHX9, DIAPH1, DICER1, DKC1, DNAJA1, DNMT1, DOCK11, DYNC1H1, EEF1A1, EEF2, EFTUD2, EIF1AX, EIF2S3, EIF3A, EIF3B, EIF3C, EIF4A1, EIF4A2, EIF4B, EIF4G1, EIF4G2, EIF4H, EIF5, EIF5A,
EIF5B, ELF4, EMILIN1, ENO1, EPB41, EPRS1, ETF1, EWSR1, F2R, F2RL2, FADS1, FADS2, FANCI, FASN, FERMT3, FKBP4, FLNA, G3BP1, G3BP2, GANAB, GAPDH, GART, GCN1, GDI2, GMPS,
GSE1, GSPT1, GTF2I, GTF3A, H2AZ1, HACD3, HBD, HCFC1, HDAC2, HDLBP, HEATR1, HECTD1, HERC1, HERC2, HIP1, HIPK2, HMGA1, HMGB1, HMGB3, HMGN1, HMGN2, HNRNPA1, HNRNPA2B1, HNRNPA3, HNRNPAB,
HNRNPC, HNRNPD, HNRNPDL, HNRNPF, HNRNPH1, HNRNPK, HNRNPM, HNRNPR, HNRNPU, HSP90AA1, HSP90AB1, HSP90B1, HSPA4, HSPA5, HSPA9, HSPB1, HSPD1, HSPE1, HSPH1, HUWE1, HYOU1, IARS1, IGF2BP1, IGFBP2, ILF2,
ILF3, IMPDH2, IPO5, IPO7, IRAK1, ITGA2B, ITGB1, ITGB3, KARS1, KHSRP, KIF5B, KMT2D, KPNA2, KPNB1, KTN1, LAMP2, LAPTM4B, LARP1, LARS1, LDHA, LDHB, LMNB2, LRPPRC, LRRC59, M6PR,
MACF1, MAT2A, MATR3, MBNL3, MCM2, MCM3, MCM4, MCM6, MCM7, MDN1, MED14, MEST, MIF, MKI67, MLEC, MMRN1, MORF4L2, MPO, MSH6, MSN, MT-CYB, MT-ND2, MT-ND5, MTDH, MTHFD1,
MTOR, MYC, MYCBP2, MYH9, NAA15, NAA50, NAP1L1, NARS1, NASP, NBEAL2, NCOR1, NOLC1, NOMO1, NOMO3, NONO, NOP56, NPM1, NSD1, NUCKS1, NUCLEOLIN, NUFIP2, NUP153, NUP160, NUP188, NUP205,
NUP210, NUP98, OAS3, ODC1, PA2G4, PABPC4, PAICS, PAPOLA, PARP1, PCM1, PCNA, PDCD11, PDHA1, PDIA3, PDIA4, PDLIM1, PDS5A, PFKP, PGAM1, PGK1, PGRMC1, PHB1, PKM, PLEK, PNN,
PNP, POLA1, POLR1A, PPIA, PPIF, PPM1G, PPP1CC, PRDX4, PRKDC, PRMT1, PRPF40A, PRPF8, PRPS1, PRRC2A, PRRC2C, PSMA4, PSMD1, PSMD2, PSME3, PSME4, PTBP1, PTGES3, PTGS1, PTMA, PTPN11,
PXDN, RAB27B, RACK1, RAD21, RAN, RANBP1, RANBP2, RAP1B, RBBP4, RBBP7, RBM25, RBMX, RCC1, RCC2, RIF1, RNF213, RPL11, RPL12, RPL14, RPL17, RPL19, RPL24, RPL29, RPL3, RPL35,
RPL37A, RPL39, RPL4, RPL5, RPL6, RPL7, RPL7A, RPL7L1, RPLP0, RPN1, RPN2, RPS17, RPS18, RPS2, RPS23, RPS24, RPS3A, RPS4X, RPS6, RPS6KA3, RRM1, RRM2, RSL1D1, RUNX1, SACS,
SASH3, SCD, SEC61A1, SELP, SERBP1, SET, SF3A3, SF3B1, SF3B3, SFPQ, SH3KBP1, SLC1A5, SLC25A3, SLC25A5, SLC2A3, SLC37A1, SLC38A1, SLC43A3, SLC5A6, SLC7A1, SLC7A5, SMARCA4, SMARCA5, SMARCC1, SMC1A,
SMC2, SMC4, SMCHD1, SMG1, SMS, SNRNP200, SON, SPN, SPTBN1, SRGN, SRP72, SRPK1, SRRM2, SRSF1, SRSF2, SRSF3, SSB, SSRP1, ST13, STAG2, STARD7, STAT1, STIP1, STK26, STOM,
STT3A, STXBP5, SUPT16H, SYNCRIP, TAF15, TAGLN2, TAL1, TARDBP, TARS1, TCOF1, TCP1, TFRC, THBS1, THRAP3, TIMP3, TLN1, TMEM164, TMPO, TMSB4X, TNPO1, TOP1, TOP2A, TOP2B, TPI1, TPM4,
TPR, TPX2, TRAP1, TRIM28, TRIP12, TRRAP, TSPOAP1, TSR1, TUBA1B, TUBA1C, TUBB, TUBB4B, TUFM, TXNDC5, TXNRD1, TYMS, U2AF2, U2SURP, UBA1, UBA2, UBAP2L, UBB, UBC, UBR4, UBR5,
UGGT1, UQCRC2, USP22, USP24, USP9X, VCL, VCP, VDAC1, WDR1, WNK1, XPO1, XPO5, XPOT, XRCC5, XRCC6, YARS1, YBX1, YBX3, YWHAE, YWHAG, YWHAQ, YWHAZ

Down-regulated or lower (497):
ABI3, AC010970, ACADVL, ACP5, ACTN4, ADA2, ADAM9, ADAMTSL4, AHNAK, AHRR, AIF1, AKNA, ALAS1, ALDH2, ALOX5, ALOX5AP, ANKH, ANKRD13D, ANXA1, ANXA11, ANXA2, ANXA5, ANXA6, AP1B1, AP2A1,
AP2A2, AP2S1, APBB3, APLP2, APOE, APOL4, ARAP1, ARHGAP27, ARHGAP30, ARHGAP4, ARHGAP45, ARHGAP9, ARHGDIB, ARHGEF1, ARHGEF10L, ARPC1B, ARPC3, ARRB2, ARSA, ASAH1, ASGR2, ATG16L2, ATP2B1, ATP6AP1, ATP6V0C,
ATP6V0D1, AXL, AZU1, B2M, BCL3, BHLHE40, BMF, BPI, BRI3, BTG2, C1orf162, C1QA, C1QB, C1QC, C3, C3AR1, C5AR1, CAPG, CAPZB, CARD9, CASP1, CCDC88B, CCL2, CCR1, CCR2,
CD101, CD14, CD163, CD163L1, CD1D, CD36, CD4, CD53, CD68, CD74, CD81, CD86, CDK5RAP3, CEBPB, CES1, CFD, CFL1, CHI3L1, CHKB, CLC, CLCN7, CLEC10A, CLEC7A, CLU, CMKLR1,
CNN2, COPE, CORO1A, CORO1B, CORO2A, CORO7, COTL1, CPA3, CPNE2, CREG1, CSF1R, CSF2RA, CSF3R, CST3, CST7, CSTA, CTDSP1, CTSA, CTSB, CTSC, CTSD, CTSH, CTSL, CTSS, CTSZ,
CXCL8, CYBA, CYBC1, CYP1B1, CYTH4, DAZAP2, DBNL, DDX3Y, DEFA1, DEFA1B, DEFA3, DEFA4, DMXL2, DNAJC5, DOK2, DPP9, DPYSL2, DYSF, ECH1, EFHD2, EHBP1L1, EHD1, EMILIN2, ENG, ENPP2,
EPB41L3, EPX, ERP29, EXOC3, FCER1G, FCGR2A, FCGR3A, FCGRT, FCN1, FES, FGD2, FGL2, FGR, FKBP15, FKBP8, FLVCR2, FMNL1, FOS, FPR1, FPR2, FTH1, FTL, FUCA1, G6PD, GAA,
GABARAP, GAS6, GAS7, GCA, GLIPR1, GLIPR2, GLMP, GLUL, GMIP, GNA15, GNAI2, GNS, GPI, GPNMB, GPR160, GPSM3, GPX1, GRB2, GRINA, GRK2, GRN, GSN, GUSB, H1-10, HCK,
HCLS1, HEXA, HK3, HLA-A, HLA-B, HLA-C, HLA-DRA, HLA-DRB1, HLA-E, HMOX1, HP, HPS1, ICAM1, ICAM3, IFI30, IFNGR1, IFNGR2, IGSF6, IL10RA, IL10RB, IL17RA, IL1RN, IL6R, IL7R, INPPL1,
IQGAP1, IRF2BP2, IRF5, IRF8, ITGAL, ITGAM, ITGB2, ITGB7, ITM2B, KCNAB2, KCNH2, KCNK6, KCTD12, KDM5D, KIAA0930, KLF13, LACC1, LAIR1, LAPTM5, LCP1, LENG8, LGALS1, LGALS3, LILRB3, LIMD2,
LIPA, LMNA, LPAR6, LRCH4, LRG1, LRP1, LRRK2, LSP1, LST1, LTBR, LYN, MAF, MAFB, MAN2B1, MAN2C1, MAP7D1, MATN2, MGAT1, MICAL1, MINK1, MKNK1, MMP14, MMP9, MNDA, MOB3A,
MPEG1, MRC1, MS4A6A, MT-ATP6, MT-CO1, MT-CO2, MT-CO3, MT-ND1, MT-ND4, MT-ND6, MTATP6P1, MTND4P12, MTRNR2L1, MTRNR2L12, MTRNR2L8, MVP, MXD1, MYBPH, MYL12A, MYL6, MYO15B, MYO1F, MYO1G, MYO9B, NAIP,
NCF1, NCF2, NCF4, NCKAP1L, NDRG1, NDRG2, NFAM1, NHERF1, NIBAN2, NISCH, NLRC4, NLRC5, NOP53, NOTCH1, NPC2, NPIPB3, NPL, NRP1, NUCB1, OAZ1, OLFML2B, OLR1, OS9, OTULINL, PADI2,
PARVG, PCBP1, PDE1B, PDK4, PDPR, PDXK, PFDN5, PFN1, PGD, PI4KAP1, PIEZO1, PIK3CD, PIK3R5, PITPNA, PITPNM1, PLA2G7, PLAC8, PLBD1, PLD3, PLD4, PLEC, PLEKHG5, PLEKHO2, PLIN3, PLXDC2,
PLXNB2, PMP22, PNPLA6, POU2F2, PPM1M, PPP1R18, PPT1, PRAM1, PREX1, PRG2, PRG3, PRKCA, PRKCD, PRKCSH, PSAP, PSMB4, PTAFR, PTPN18, PTPN6, PTPRC, PTPRJ, PYCARD, QSOX1, RAB31, RAB44,
RARA, RASA4, RASGRP4, RASSF4, RBM47, RCSD1, RETN, RGL1, RGS19, RHBDD2, RHOG, RIN3, RNF130, RNF166, RNH1, RNPEP, ROGDI, RP11-848G14, RP11-872D17, RPL13A, RPL28, RPLP2, RPS19, RPS2P5, RPS4Y1,
RUNX3, RXRA, S100A10, S100A11, S100A4, S100A6, S100A8, S100A9, S100B, S100P, SAMHD1, SBNO2, SDCBP, SEMA4C, SEMA6B, SERF2, SERPINB8, SERPINF1, SGPL1, SH3BGRL3, SH3TC1, SHKBP1, SIGLEC10, SIGLEC12, SIRPA,
SLC11A1, SLC12A7, SLC15A3, SLC25A6, SLC2A6, SLC37A2, SLC43A2, SLC75A1, SLC7A7, SLC7A8, SLC8A1, SLCO2B1, SMAP2, SMOX, SOCS3, SORL1, SPI1, SPNS3, SPP1, SQSTM1, STAB1, STAT6, STXBP2, SUN2, SYK,
SYNGR2, SYTL1, TAPBP, TCIRG1, TGFBI, TGFBR2, THEMIS2, TIFAB, TIMP2, TKT, TLR2, TMBIM6, TMC6, TMC8, TMEM259, TMSB10, TNFRSF1B, TOM1, TPD52L2, TPP1, TPT1, TRIM14, TRPM2, TSPO, TTYH3,
TUBA1A, TYK2, TYMP, TYROBP, UAP1L1, UBA52, UCP2, UNC13D, VASP, VCAN, VIM, VSIG4, VSIR, WAS, WASH6P, WBP2, ZBTB7B, ZFP36, ZFP36L1, ZFP36L2, ZSWIM8, ZYX

Gene set: Imatinib BM1K-BM9 5uM GSE60065
Study: GSE60065
